Set: MGS1209 Murine age8wk gastroc tenotomized d14 v casting immobilized d14 GSE25908
Species: Mus musculus
Database: Enrichr library SysMyo Muscle Gene Sets
Study: GSE25908
Set type: genes differentially expressed in disease samples or models against controls
Resource: http://sys-myo.rhcloud.com/

Up-regulated or higher (86):
Wnk1, Zfp612, Scin, Ubxn2a, Ncapd3, Dbp, Hadhb, Kcnj12, Commd9, Ggnbp1, Mrpl51, Tmem150a, Col7a1, Ak6, Msi2, Pnck, Akap9, Abhd11, Ttn, Itgb1bp2, Oxct1, Cdc14b, Thrap3, 5730455P16Rik, Alkbh5,
Pgcka1, Per1, Rccd1, Ddx6, A330023F24Rik, Mbnl1, Pde4a, Gatad2b, Per2, Zbtb20, Ctcf, Adamts10, Mccc1, Rnf144b, Mn1, Clcn3, Metrn, Zbtb7a, Pitpnc1, Fam193b, Hlf, Usp2, Dyrk1b, Pdap1, Uqcc2,
Ube2i, Pals1, Smim20, Mrps15, Ifngr2, Map2k6, Pfkfb1, Hddc2, Sspn, Mthfsd, Metap1d, Sh3bgr, Rasgrp3, Sord, Cib2, Agpat1, Mrpl54, Mpst, Kcnq1ot1, Sox6os, Birc6, Rnf150, Dcaf6, Luc7l2, Malat1,
Osbpl6, Cbx1, Nipsnap2, Asb10, Lppos, Lrig1, Pcp4l1, Syngr1, Dst, Pdpr, Plet1os
